Set: Monocyte Macrophage Responses Zika GSE118305 1
Species: Homo sapiens
Database: Enrichr library RNAseq Automatic GEO Signatures Human
Study: GSE118305
Set type: genes differentially expressed between conditions of a GEO RNA-seq study

Up-regulated or higher (250):
IFIH1, PNO1, HCK, PSMA5, DDX60, GAPDHP49, PSMA2, LAP3, MTHFR, NEU1, TRGV5, ACSL5, MTND4P23, IFIT2, MGME1, ZDHHC4P1, ACSS2, TSPOAP1, C3orf38, GBP1, LACTB, TAP2, CYLD, SLAMF7, PML,
SDF4, AIDA, CD40, ARID5A, PRPF3, SEMA4D, MCPH1, RP11-8H2.1, CD80, RGS3, SEPTIN11, MMP25, PLAGL2, ICAM1, BMAL2, EPSTI1, GTPBP4, TNF, CLIC4, MVD, MYH3, PSTPIP2, RELA, SRC, CXCL10,
DNAJC3, DYNLT1, NFKB1, RNF19B, SNCA, EMP3, PTGER4, ANXA5, SAMTOR, GBP4, SNX10, GBP3, NLRC5, IDO1, ZC3HAV1, PEDS1, GTF2H1, MICA, ELMO2, EMC7, LARP4B, HYOU1, RNF144B, DHRS4L2, IL15RA,
ITGAL, PSME2, CD38, GBP5, MRPS24, JAK1, IRF9, IFI35, CHST2, RAPGEF2, SGPP2, SC5D, BID, IFIT3, RNF213, NEURL3, ALAS1, STRIP1, RHBDF2, WTAP, DNAJB6, FBXO6, VILL, TAGAP, SLC25A28,
PEDS1-UBE2V1, SCAMP3, PARP9, DAPP1, TMEM208, RP11-61N20.3, WDR74, SEMA4A, PSMA4, DNAJB11, TRGV5P, ZC3H12A, NMI, ERLIN1, PLGRKT, CGAS, TAF1A, P2RX7, NUP93, SLC2A6, IGHEP2, BATF2, TRIM69, PSMA6, PLEKHM3,
ORAI1, EPG5, SNX20, MPV17L2, SSTR2, STX11, TAP1, DHRS4L1, IDI1, GRAMD1A, CYP51A1, ZC3H12C, LIMK2, UXS1, RANGAP1, OAS2, MREG, PTPMT1, FCRL6, SLC22A1, MSTO1, WARS1, GBP2, MCOLN2, MYBPH,
RIOK1, ARFGAP3, MANF, CIAO2B, CARINH, RIGI, PDSS1P1, KARS1, EAF1, STAT1, STOML1, ATOH8, B4GALT1, SLC43A3, BAZ1A, OTUD4, ATP10D, DTX3L, TBC1D9, OPTN, DDI2, XXBAC-BPG246D15.9, CCNJ, TNFAIP6, HAUS2,
SLC31A2, LINS1, TNIP2, IL7, NUB1, NOD2, PPTC7, POGLUT1, TRAFD1, TIFA, NCF1C, TNIP1, SBNO2, SLC35B1, PLK3, FDPSP3, IRAK2, ARSB, SQOR, PXDC1, JAK2, TIMMDC1, SP110, DERL1, PDRG1,
RNF114, APOL2, RHEB, S1PR2, PLEKHG3, SDC4, FDPS, MYOF, IRF1, UBE2L6, IRF8, IL32, SLC15A3, DHRS7B, STAT2, GTF2B, GPR84, APOL3, TJP2, LSS, AC067945.3, DIAPH2, NFKBIE, INSL3, DNAJA1,
NBN, CDK14, MTF1, SELENOS, LRCH1, CH17-431G21.1, UBE2J1, ADAR, ZNFX1, NCF1, ACSL1, GCH1, PSMB10, NCF1B, RFTN1, PTCHD4, PARP14, TNFRSF9, APOL6, SLC71A1, TRIP4, RHEBL1, FADS2, CASP4, JAG1

Down-regulated or lower (250):
PCDHGA8, CYBRD1, RETREG1, GCNT1, H1-0, HSF4, ID3, IRF2BP2, MSH5-SAPCD1, MAP2K6, TCEAL4, CD163L1, SCAI, EPN2, PLPP6, ATP8B4, PDK4, CLEC7A, AMPD2, RP11-390P2.2, RIMS3, WDFY2, ZEB2, ABI3, TGFBI,
SHPK, WDR17, AVPI1, FOLR1, SHROOM1, H1-3, XPR1, H1-5, ZFP30, ZNF766, PLA2G12A, DZIP1L, PAQR4, FLI1, AHSA2P, ANP32A, ARAP3, HYAL1, TANC2, GLIPR1, CEP170, PIK3CG, SLC45A3, RHOBTB1, MSH5,
GAPT, LGR4, SLC16A10, WDR35, EHD3, SLC44A2, CLEC4A, JAML, F13A1, THBD, C1orf162, LETMD1, B4GALT6, FGD4, ABRAXAS1, IGSF3, FAM13A, DHRS3, RP11-1305N21.3, PTPN22, ANKZF1, TRAF5, AMOTL1, RGS18, TMC6,
CABLES1, UNC5A, SORD2P, RPSAP48, PLCXD1, ANKRD36B, ZNF548, ZBTB4, DHRS1, ZNF491, PLK4, EMB, TP53BP1, CEMIP2, MBOAT1, FLNB, PLAG1, FLRT2, FAM117B, ZFP36L1, PRR34, PDLIM2, PLCB2, IDH2, GIPR,
ZMYND8, PIK3C2B, AK5, AC096921.2, ATP2B4, SAMSN1, EEF1A1P5, GBGT1, CD86, N4BP2, DUSP6, RAPH1, TNFRSF11A, ARL4C, CXCL2, CLYBL, RANBP17, GPRIN3, RESF1, ABHD14B, RAB38, RP5-1099D15.1, VMP1, LOXL3, MAP1A,
STMN1, ANGPTL2, OXR1, TLR6, CEP85L, GPR82, NABP1, NLRC4, NTPCR, ARRDC3, CCDC150, ITGA4, UBE2Q2P1, NFIA, CALCOCO1, ADORA3, RP11-347C12.3, SLC37A2, RGCC, SELPLG, F2R, C5AR2, AKAP6, ADAMTS6, OSBPL7,
CD300C, XYLT2, MERTK, ADORA2B, ADAM15, FCGR2B, CAPN5, LPAR6, KIF21B, APOBR, TDRD3, TMC8, SLC11A1, MSI2, SH3PXD2A, ZEB1, ICA1L, BNC2, CORO2A, CASS4, TMEM198B, UBE2V1, MAML3, TGFBR2, P2RY13,
CD93, ITGA2, RUFY4, GPR34, POU5F1P3, ACTG2, SUCNR1, CTSK, DNMBP, TMEM65, MPRIP, SNX21, DNM1, PRKACB, SLC16A5, FCHSD1, CTTNBP2NL, TIAM1, H1-2, ARID3B, DOK2, MRPS18AP1, XYLT1, SELENOP, HHEX,
IVNS1ABP, MS4A6A, FRY, JMJD1C, ALDH7A1, LRRC20, CMTM4, RASGRP4, ACBD4, VWA5A, CBLB, M1AP, DEPTOR, TMOD2, TNFRSF21, ZNF385C, SLC9B2, MTA3, HK3, LZTFL1, CLIC6, KIF13A, H4C5, CD101, SLAMF6,
ZBTB25, COLGALT2, WDR76, GFOD1, CDCA7L, PHTF2, SPATA7, HPSE, AFMID, USP30, ANKUB1, GNG2, PTGFRN, COQ2, AC000089.3, ADRB3, SGK1, RNASE6, PPFIBP1, USP54, CHRNB1, H1-4, IRAG2, NAA40, PKIA
